Organism: Homo sapiens
Source: Harmonizome dataset LINCS L1000 CMAP Chemical Perturbation Consensus Signatures
Set type: small molecule perturbation
Association: gene-small molecule associations by differential expression of gene following small molecule perturbation
Measurement: gene expression by L1000 assay

Increased expression (179):
PLN, RB1, STXBP2, MRPL57, CD86, PDLIM3, SKP1, TFB1M, AGPAT5, NTM, OGG1, DHRS7B, NPY, TCP10L, GEMIN6, RSRC1, GTF3A, CCN3, AKAP4, RIN2, ENDOD1, AIF1, MMP7, TFAM, TCEAL1,
NTAQ1, MED18, GPR65, PCLAF, RPH3A, KRAS, SPIN1, IFIT5, CD84, STAU2, CDH6, PDE4D, ARHGDIB, DES, RFC3, RNF115, GUCY1B1, LAPTM5, CYBB, SPIDR, FZD1, SNRPE, SIGLEC15, CDKN2AIP, LPAR6,
COX11, ST20, RSAD2, ABCB7, DELE1, TAS2R4, PUDP, SPDEF, SIRT5, BBX, LRCH1, APEX1, APIP, POLR1D, ARHGAP15, MRPL39, TMEM135, CNOT7, SMIM8, LY86, IFNGR1, RPL26L1, DSCC1, CNN1, MRPL3,
DMD, STEAP4, HOPX, OGFRL1, NKAPD1, KRR1, WNT8B, MSH2, GSTCD, UQCC1, SLC2A5, NT5C3A, CD163, SAMD4A, SUGCT, TMEM126B, CDK6, CREBZF, GPER1, SOS1, MFF, RAD54B, GATA3, FZD4, SPN,
NDUFA7, ST6GALNAC2, TSPAN12, EFR3A, ZNF536, NUBPL, LGALS3, PTER, ABCB1, CUL5, CCND1, SLIRP, TREM2, MYF5, SUMO4, PIK3R1, METTL5, LMO2, TMEM80, HUNK, ADGRF1, BTBD1, MIPEP, SORBS1, MRPL34,
INPP4B, GATC, TMEM209, ENTPD1, CSNK1A1, GTPBP8, LINC00339, STARD13, NBN, CCR1, COX16, PLPPR4, CAB39L, SLC25A12, RAB40AL, RABEPK, ELOC, MAIP1, MRPS30, AP3S1, RBM12B, LSM12, PDP1, NOX4, PLEKHF2,
LILRB4, MDM4, C1QTNF3, GATA2, PIGP, SKP2, IZUMO4, SLC19A4P, GADD45GIP1, LDAF1, CCNG1, LMOD1, C3, CILP, KLF5, CDC14B, CD53, HMGB1, HES2, OXLD1, VRK1, NDUFB1, FOXP3, OAS3, KPNA5,
ZNF22, LRRC40, LEPROT, CYC1

Decreased expression (217):
RBM6, OS9, HSP90B1, ABCF1, CLASRP, LUC7L, FUS, BAZ1B, CLSTN1, CAMTA2, VPS39, GOLGA3, NXF1, YIPF3, TXLNA, ABCA7, NUCB1, GCC1, KDM2A, RBM5, SON, TNPO3, SEC61A1, ULK1, ARHGAP45,
RRBP1, NUDC, ERCC5, DGKA, GABBR1, IGF2R, DHX16, FAM50A, CTC1, ATP6AP1, TPR, ARHGEF2, GOLGB1, CLK2, TJAP1, ZRSR2, HCFC1, RING1, LY9, GAS6, CRELD2, EFCAB14, HSPA5, COL2A1, CDK11A,
CKAP4, CRELD1, NASP, ERP29, ELMO2, TAPBP, KDM7A, CBS, MARK3, SND1, DHX38, MID1IP1, SDF2L1, ZXDC, LRCH4, RDH16, DMWD, PRAF2, SMPD3, TRIM27, APP, MBTPS1, GBF1, SMARCC1, SLC26A6,
CHERP, TESK1, ZSWIM8, SPCS3, RETREG3, DTX3, MARS1, ZNF212, HSP90AB1, FIP1L1, PLXNA3, SLC6A9, SMPD1, SF3A1, CCS, SART1, UBAP2L, HLA-C, AP2A2, CDC25B, EIF4H, WASF2, GRB14, RBM10, NADK,
SUPT6H, GANAB, UBN1, TMEM151B, GDI1, SH3BGRL3, G6PD, UPF1, CTDSP2, TMEM214, PDIA3, SAGE1, DENND4B, SNED1, AMPD2, SNRNP70, COL11A2, KLHL18, KIAA0513, TNFAIP1, LILRB5, PI4KA, ESYT1, ZNF672, JAK1,
ELOA, TMBIM6, PRAME, HSD11B2, PHACTR4, PRKAB1, CDV3, P4HB, PDIA6, LAMP1, DLL3, TMSB15A, XBP1, GCGR, PSAP, YLPM1, TREML2, FKBP2, SCARB1, PTK7, LMBR1L, BAG6, PIM1, SERPIND1, FOXL2,
C1QL1, NRDE2, ATP6V0C, NMT1, TMEM39B, VCP, GNL2, WDR46, DMP1, WLS, SRSF4, SPMAP2, ELL, SEC16A, CYP2C19, CTSA, ARHGEF11, SREBF2, ALAS1, VOPP1, PLD3, MAGEA11, PIM2, PKD1, TPP1,
CLK3, KCNK2, TOP3B, LCAT, GOLM1, ARHGAP25, TATDN2, SRRM2, YKT6, NAPA, TAF15, KLHL25, TNNI3, TMEM39A, DOK2, YY1AP1, UBA1, SPTLC2, TNK2, STARD3, HLA-G, EDC4, HECTD3, LAMB1, SMG9,
STAT3, SEC31A, MAPKAPK2, ATP6V0D1, ATOSB, FAM20B, SDF4, MIER2, MCM3AP, FHOD1, UFC1, SLC6A2, ANKRD55, RELA, HNRNPDL, ATP8B3, TRAF4

Set: BRD-K67572910
